Cell-essential genes in EGI-1
Homo sapiens, BioGRID ORCS

Genes with a Scaled Bayesian Factor (BF) greater than 0 were identified as fitness genes (hits) for this cell line in this CRISPR screen. The modified BAGEL analysis computed gene-level BFs by the sgRNAs by averaging them instead of summing them. A 5% FDR threshold was used.

Cells: EGI-1 (Cholangiocarcinoma Cell)
Setup: Timecourse, 14 Days
Phenotype: cell proliferation
Library: Human CRISPR Library v.1.1 (CRISPRn, knockout, Cas9)
Format: Pool, negative selection
Genes scored: 17995
Analysis: BAGEL
Hit criterion: Score.1 (Bayes Factor) > 0.0
Study: Behan FM (2019), PMID 30971826

Hits (1152):
ERVW-1, PPIAL4G, POLR2C, RPL24, PRELID1, RAC1, RAD51, AARS1, POLR3A, PCNA, DHFR, MED14, SNRPG, EEF1A1, PPIA, PPWD1, ELOC, NAPG, HMGCS1, TRMT112, LTO1, RPS2, LONP1, MPHOSPH10, RBM39,
RBM14, SCD, RPS18, RPL23, COPB1, RBX1, UPF2, CCT6A, DTL, SMU1, SBDS, ARIH1, EIF1, RPL27A, RPL11, CCT4, RPL12, PUF60, CDK1, TOP2A, CSE1L, FAU, POLR1F, CKAP5, ANAPC10,
UBA52, TICRR, PLK1, PRPF19, POLR2B, TRIM37, SACM1L, WDR33, RPS8, RPS7, RPS4X, RPS3, RPS28, RPS23, RPS21, RPS20, RPS19, RPS16, RPS15A, RPS14, RPL7A, RPL6, RPL5, RPL37A, RPL34,
RPL32, RPL31, RPL30, RPL26, RPL18A, RPA3, RPA1, RHEB, RGPD6, RAN, PSMB3, PSMA7, PSMA6, PSMA3, PSMA2, PRPF38A, PRAMEF6, POLR3B, POLR2K, POLR2A, POLD1, NUTF2, NPIPA5, SNU13, NAA38,
MFAP1, MAD2L1, LSM3, KRAS, KIF23, HSPA9, HNRNPL, H2BC9, H2BC7, H2BC3, GINS1, FAM86B1, EIF3B, DHDDS, DARS1, CDC7, CDC27, CCNK, BCL2L2-PABPN1, BANF1, ABCE1, YARS1, WEE1, VPS25, UBL5,
THOC2, SRP54, SPC25, SPC24, SNRPF, SNRPE, SNRPD3, SNRPA1, PRELID3B, SF3B5, SF3B3, SF3B6, SART3, RSL24D1, RRM1, RPSA, CCT8, BIRC5, RPS11, PHB2, RPL15, RPAP1, RPS12, AURKB, SARS1,
RPL13, EIF1AX, RPL8, H3C13, NARS1, MYC, RPL3, LSM5, TBC1D3F, RPL17, H2BC15, PRAMEF5, USP17L5, SKAP2, SF1, RPL21, EIF3F, EIF4A3, DBR1, UBE2I, GTPBP4, TCP1, RBBP4, CIAO3, TUBB,
RPLP2, XAB2, SUPT5H, TSR2, RUVBL2, GTF2E2, QARS1, PSMG4, YRDC, POLR2F, NSA2, SNRPD1, MAT2A, XRCC6, CENPM, PSMB4, SPOUT1, CFL1, MED20, RPP38, DONSON, RIOK1, DYNC1I2, RANGAP1, CDT1,
DTYMK, RCC1, CPSF3, PSMD12, IPO13, DAD1, RPLP0, POLR2G, PCBP2, SNAPC1, RIOK2, GTF2E1, PKMYT1, MAK16, RRN3, CLP1, GINS4, HNRNPK, PRPF31, DDX54, SF3A3, PFDN6, SRP19, GINS2, ATP6V1B2,
CTDP1, EFL1, TRAPPC3, SRSF3, NCBP1, IGBP1, KIF11, RPL19, ISG20L2, NOP16, RPLP1, EIF4A1, PRC1, ALDOA, SPCS3, LUC7L3, GTF2A2, NSF, H2BC4, RPF2, PSMB5, PSMD11, HEATR1, MAGOH, RBMX,
RAD51C, GMPS, ORC6, GTF2B, IARS1, CDC16, RPL22, ECT2, SDE2, PSMC3, COPS5, AQR, EPRS1, NAT10, CDK9, RPL36, TANGO6, NEDD8, IMP4, CDC20, ATR, VCP, ACTR2, WDR43, EXOSC2,
GMPPB, MED11, NUP50, GNL3, EIF3A, DKC1, FBXO5, LIMS4, ATP6V1A, FARSB, ERCC3, PSMB6, CCT3, ALG1L1P, CENPK, MED6, SLC25A3, RPS15, LSM7, LSM4, DDX56, RACGAP1, ERH, FTH1, SEM1,
GPN2, UFD1, MRTO4, ARF4, DDX21, SF3B4, KRTAP9-6, KAT8, ECD, PAFAH1B1, ELOB, XPO1, PRPF4, SNRNP27, PRMT5, TBL3, POLR2E, VPS28, CDK7, SS18L2, NIFK, EEF2, BUB3, YBX1, TOP1,
TNPO3, CPSF2, NMD3, NAPA, SUPT16H, INTS11, UBA1, NEDD1, NPEPPS, TTC1, TONSL, WDR77, LSM2, DDB1, MT1E, EFR3A, KARS1, BUD23, SDHC, DUT, H3C14, EIF2S3, ATP6V1E1, MCM2, CHEK1,
TPX2, ACTR3, NPLOC4, PSMC4, BCAS2, KRTAP9-4, SNRPD2, NUDT21, LDHA, TP53RK, KNL1, 729574, PCID2, RPL36A, PPIL2, MED4, COPS4, MCM7, ALG11, PGD, MED22, CFAP298, CNOT3, CRNKL1, KRTAP5-10,
UPF1, NUP160, NAA50, BRF2, PDPK1, ARL2, SNAPC4, COPB2, PPIL4, PGAM4, RPL23A, CCND1, RPL7L1, RPL7, PSMD6, PSMA5, URI1, SEC61G, PSMC6, PWP2, RPL14, EIF2B4, USP39, CDC45, LSG1,
TSLIG1, EIF3G, SNW1, WARS1, EIF5B, CENPE, DDX10, SUPT6H, CARS1, PRIM1, RFC5, U2AF1, PLRG1, SNRNP35, NCBP2, RINT1, LARS1, BUD31, EIF3D, PSMD14, HYPK, CDC123, RARS1, CDC23, ATP6V0D1,
MCM6, TIMM13, SMC1A, POLR3F, PSMB7, MARS1, TUT1, LCE1F, EIF2B3, INCENP, RNMT, ALYREF, TOP3A, DBF4, RPL18, PIK3CA, RPS9, TXNL4A, COPA, CCT2, TAF1B, GARS1, TMEM258, HSPE1, NUS1,
NUP133, PABPN1, GGTLC2, PSMG1, RPL38, CDC5L, SDAD1, PCYT1A, RPL10A, GNL3L, CRCP, DHX15, ZNG1A, H2BC18, TOPBP1, POLR3K, INTS6, TUBA1B, UTP20, RRP9, ANAPC1, TFDP1, DLD, STRAP, DIMT1,
PDCD7, MED31, COPS6, POP1, NUP155, PPARG, POLD2, INTS9, DHX37, ANKLE2, BCL2L1, PLK4, ISY1, EIF3I, WTAP, RBM22, RPS24, KRTAP5-11, RHOQ, RPP14, NUP93, EFTUD2, SBNO1, ELL, SNRPB,
RPL28, RBM25, TBCB, CCNC, ISCU, RPS27A, RCL1, SRSF2, GTF2F2, PMF1-BGLAP, ATP6V0C, IFITM3, NIP7, PCBP1, DDX20, COPZ1, PHB1, SRP9, GTF2H1, ATP6V1H, PFN1, GPKOW, POLR2L, ATP2A2, CCNA2,
YKT6, H2BC11, NCAPG, GEMIN8, PPP1CB, DDOST, MDN1, CHMP2A, NUF2, SMC4, PRPF8, IMPDH2, RRAGC, VIRMA, ADSL, ATP6V1G1, SF3A2, METTL16, RPS13, RACK1, AK6, CCDC59, PAK1IP1, NVL, USP5,
RBM17, CENATAC, PPP1R12A, RPS10, SNRNP25, COPS8, PES1, TXN, ESPL1, RRM2, POLD3, OGDH, POLR1C, SSU72, PSMA4, CTCF, MED28, MRPL34, LCE1E, ARPC4, KPNB1, POLR2D, NDUFC2-KCTD14, UQCRH, ZCCHC9,
MEPCE, CHERP, PRPF38B, RBBP6, RNPS1, RPA2, IPO7, CINP, EIF2S1, SON, SF3A1, DEXI, H2AC15, WDR12, WDR75, CSNK1A1, EIF2B2, NOL10, POP4, MICOS10, NPM1, FARSA, SAP30BP, BMS1, ZWINT,
DDX18, XRCC5, PSMA1, NFS1, NOB1, ALG2, MTBP, EXOSC6, NOL6, GFPT1, NCAPG2, NRBP1, PSMD3, NUP205, U2SURP, RPS25, PREB, RPL35, IPO11, TOMM20, DDX47, TPT1, SNRNP200, HSP90B1, PHGR1,
ZNHIT2, LAS1L, BCLAF1, POLR2I, IGF1R, U2AF2, XRN2, KRTAP4-11, PSMG3, CTPS1, MRPS10, SNAPC3, CENPW, LSM12, SRP14, RAD21, DDX41, TRPM7, VCY, KRTAP9-2, PHAX, STX18, EIF5A, PMPCA, EXOSC3,
DPCD, WDR18, TRAPPC8, SRSF1, CAPZB, H2AC14, YPEL5, CCT7, NUP214, BYSL, RBMXL1, DDX3X, PFDN2, ELAC2, FAM25A, CHAF1A, WDHD1, RFK, RAB18, UBTF, WDR3, KIN, PPAN, WBP11, SLC9B1,
SMC6, LTV1, SNAPC2, HDAC3, HMGCR, TLK2, TCOF1, NAA20, RFC2, RAD1, NDUFB3, POMP, SF3B1, KRT86, RPS6, CLNS1A, UMPS, THOC5, KRTAP5-8, KIF14, RABGGTB, SMG1, LIN52, GPN1, MCM3AP,
STT3A, GBF1, UXT, RPS5, TTK, WDR82, C1D, ATP1A1, THOC7, KCMF1, RNF20, DHFR2, RPL4, ADSS2, DYNLRB1, LCE1A, CENPC, PLGLB2, GSTA5, EIF2B5, TRIAP1, H2AC16, COPS2, ATP6V1D, TUBA1C,
POLE2, KRTAP5-6, H2BC13, ZNF207, TNP1, SAMM50, PAM16, HARS1, YJU2, MED30, AKR1B15, DDX49, GRPEL1, SMC5, POTEJ, MCM4, EXOSC7, HINFP, UTP15, NAA15, PRAMEF7, TAF6, FNTA, TARDBP, EIF3E,
ORC5, TTC7A, TWF1, PRMT1, CHAF1B, MASTL, ABCB7, FTSJ3, SNRNP70, USPL1, PPP4C, ISY1-RAB43, VARS1, SLC25A5, XRCC3, ZDHHC11, ALG14, COPE, SSX4, LRRC37A3, FURIN, PNO1, GSPT1, TMA16, RPL13A,
ASH2L, NRDE2, BCAP31, RASA4, AAMP, NCAPH2, PMF1, DDX6, INTS4, ACTG1, POLA2, PSMB1, MBTPS2, ATP6V0E1, MIS12, EXOSC9, SF3B2, CENPN, LLPH, H2AC17, DNM2, TTI1, CCNB1, NDUFAF1, CDC37,
CSTF3, ZBTB11, MCM5, KIF18A, ZNF468, MTREX, NOPCHAP1, ITGB1, POLR3C, RAE1, RPN2, TIMELESS, MED12, CDC42, NKAP, RAMAC, PRAMEF11, SLU7, SNF8, BRF1, GOLGA6A, TAF10, DHX33, RPAP3, TADA2B,
WDR70, YAE1, TAF13, ACTL6A, CPSF6, AHCY, ATP5MG, SYMPK, POP5, IDH3A, SLC7A5, NGDN, TVP23C, UTP25, TFIP11, INTS8, TUBGCP4, SARNP, UTP11, TARS1, ETF1, TSG101, SPRTN, TEAD1, MMS22L,
DAP, NUCLEOLIN, RAD17, RMP64, ZNF335, SEC13, FBL, MCM3, BUB1B, PIGY, GTF3C2, EIF2S2, RPL27, DDX43, RPL22L1, SRPRA, RRP1, RFC3, GINS3, COX17, NSL1, TBCA, BRIX1, RPE, TAF12,
PISD, MED9, TRIM49D1, SRSF7, CDCA8, SLC7A6OS, NOC4L, TIPIN, CDC26, PSMD4, TRRAP, NCKAP1, FGFR1OP2, COPG1, CMTR1, PPP1R8, EXOC2, POP7, NOP56, IMP3, DNTTIP2, SMC3, DNAJC17, ABT1, PRR13,
DDX51, PSMD7, SKP1, ZNF407, PAIP1, TRAPPC11, RNGTT, GTF2H2C, GTF2IRD2, RMP24, PABPC1, DDX39B, SLC4A7, NAA10, CDC73, VHL, MBTPS1, VMP1, BOP1, CIT, PLEKHM1, UBAP1, NOM1, CNOT7, RRP15,
RTEL1, LSM10, DOCK5, TTC27, CMPK1, DDX59, CD86, SSRP1, DPH3, ESS2, PNPT1, BMPR1A, TRAPPC1, AP1S2, ZPR1, CRKL, RRS1, ATXN10, TERF1, MED17, CWC22, ZNHIT6, LYRM4, NDUFB9, FAIM,
TINF2, FIP1L1, LAMTOR3, POLR2H, METTL14, ACAT1, RBMX2, INTS3, LIMS3, PYROXD1, MT1B, VPS37A, THOC3, TPR, FBLIM1, MTOR, NLE1, BORA, ZC3H8, RBMS3, MAD2L2, RBM19, PRDX3, ANLN, H2BC6,
TUBG1, KRTAP4-2, NDUFAB1, EIF6, DR1, CDK12, SOD1, SUDS3, DHX8, RPS6KB1, ZCRB1, BRD8, NRF1, GPS1, FSAF1, LCE5A, RICTOR, PEX19, THAP1, TIMCC, PDAP1, PTTG1, LIN9, UQCRFS1, UBB,
PRPF6, ELP3, MZT1, LCE2D, PDCD11, SLTM, DYNC1H1, RFC4, NHP2, INTS7, DEFB129, NRBF2, NDUFB10, THAP5, PWP1, PELO, BNIP1, ANGPTL3, ZNF98, IFNL2, PRKACA, MAX, PPIL1, POLR1B, PSMD1,
PTPA, MED27, CCT5, NELFCD, TYMS, CYB5R4, EIF3C, MRPL10, SMG5, BRD4, NAA25, PGGT1B, USP36, HTATSF1, POLE, PELP1, WDR24, FBXW11, ZNF236, SCGB1C1, ANAPC4, CFAP20, NOL12, EXOSC4, HCFC1,
SSB, KRT8, MYBL2, RTF2, CRIPTO, NOC2L, CTR9, TBL1XR1, CDK6, DDX46, PPIP5K2, NDUFA11, ULBP2, HEPN1, ZC3H13, TRAM1L1, ZBTB35, PPP2R1A, MYH9, MST1, KIAA1217, DDX24, TTI2, MYBBP1A, ATL2,
ATP5PB, C6orf89, DENR, UBE2L3, RDM1, SCAP, SUPT4H1, BKGD, CRCT1, AFG2B, GRK2, ARCN1, SPDL1, AK2, ORC1, DHX38, DHX16, AKIRIN2, DGCR8, DDX27, TOMM40, DDX42, RSL1D1, ZNF91, ST13,
PSMC1, SNAP23, MRPS21, PDE6H, PRCC, TYRO3, KLF3, COX6A1, NOL9, PDRG1, POLR1A, ATP6AP2, SPRR1B, HGF, ARPC2, GUK1, CAD, TMEM183A, RBM18, MRPS18A, BUB1, ZNF141, ARL4A, DMAP1, ARHGAP11A,
RPL35A, DSN1, PTPN11, FAR2, TSR1, AKR1D1, BET1, PIK3C2A, WNK1, CARS2, FDX2, GGTLC1, SLC35B1, PRPF40A, OTOP1, LIN54, NPAT, CLTC, SMS, LAGE3, OSGEP, LYPLA1, FCF1, GMNN, PA2G4,
ACTR6, RPN1
